Organism: Homo sapiens
Source: Harmonizome dataset LINCS L1000 CMAP CRISPR Knockout Consensus Signatures
Set type: gene perturbation
Association: gene-gene associations by differential expression of gene A following perturbation of gene B
Measurement: gene expression by L1000 assay

Increased expression (250):
CD93, LSM5, CD36, IFI27, TSPAN3, IFI6, RGS5, CXCL14, COL3A1, SELENOP, MTUS1, FABP4, VWF, LRRC17, THBS1, ADRA2A, MX1, F2RL1, MAFB, LMO2, ACKR3, DAXX, DNAJA3, ISG15, NID1,
CD74, LAMP5, HNMT, TGFB3, PCOLCE, PLAT, HLA-DRB1, COL5A1, NUDT9, TFPI, GATA6, BGN, LGALS13, LGALS3BP, MX2, PLIN2, ADGRF5, IGF1, ARHGAP29, NUTF2, IFIT1, CDH5, LAMP3, HLA-DOB, CCN2,
MARCKS, IMPDH2, RAPGEF5, PITX3, MARCKSL1, PLXDC1, CHST15, LOX, CRELD2, SPARCL1, RCN2, OXA1L, THBD, CXCL2, HLA-DRA, POSTN, SPARC, AREG, LYZ, SRGN, FZD6, XIC, RGS4, CA2, ACSL5,
XPNPEP1, APOLD1, BST2, TBX3, DKK1, HSPB1, TPBG, RTN2, IFI44, MYOF, RNASE1, HNRNPL, IGF2BP2, HEY1, IFITM1, RCAN1, TNFRSF10B, CFDP1, FHOD1, PALMD, WSB1, MMP9, IFIT3, MDM2, TNNT1,
MPDZ, ACAT1, CDKN1B, NHS, SLC43A3, MT1E, ANXA3, IL1R1, ANPEP, MT1HL1, ECM1, PIGP, WLS, CFI, CILP, TXNL4A, SOX9, SAMHD1, MSL1, CYP27B1, COL5A2, GEM, KLF4, CCNF, LGALS4,
CNN3, ADD3, PCK1, LCP1, PBLD, GIMAP4, GAA, BLTP2, GBP1, CRABP2, PEX2, TUBA1A, TMEM176B, G0S2, SRC, SERPINB5, ABCA8, SCAND1, BANK1, EFNB2, IFITM3, ETS2, LRIG1, MSX1, ACTA2,
TBC1D9, MYH10, WDR7, EFHD1, OAS1, CAB39, PAPSS2, RNPS1, ACAA2, SERPINA1, MCAM, OASL, ATP6V1H, CALML3, RRAGA, IFI44L, HLX, EIF2S3, ZCCHC14, MT1H, GNAS, DRAM1, SIDT2, HOXB2, CES1,
MT2A, ASB13, KDSR, KRT14, GAB2, RFTN1, FILIP1L, CCL2, TPD52, SELL, ASPN, CDCA4, NAV2, CLNS1A, PGF, GALNT6, IL1RN, TAGLN, MFAP2, FCGRT, DDAH2, PDGFRL, TMEM14A, CTSG, IL6ST,
CDH17, PSMA7, SP110, MTMR11, NPEPL1, TLR4, FRS2, CAVIN2, EDN1, ZNF160, MDK, VPS28, DSP, FOXJ3, CCNA2, MSANTD2, LXN, GRK5, GOLGA8A, NEK9, TMEM176A, PODXL, H1-0, PDGFD, ADAM19,
ALDH1A3, MBD1, PCYOX1L, CPNE1, PTPRK, FLT1, SERPINB2, KANK1, MMP11, CD200, MBOAT7, ICAM2, ZCCHC24, ETFB, ADM, GSS, RIGI, TPPP3, CEL, ANKS1A, PLCG2, UGT2B15, CBFB, CARD8, MVP

Decreased expression (249):
KRT19, MMP7, SSBP2, TPSAB1, KRT7, CHAC1, HMGCS1, ASS1, S100P, PDZK1IP1, SNAP25, CXCL5, CSRP3, PRUNE2, ASNS, AKAP8, FABP6, FBXO11, PSAT1, TGM2, RADX, STK26, LTF, IPO13, TPM4,
NELL2, SLPI, CALB1, BPGM, P3H2, ADO, GALNT14, AMIGO2, CHI3L1, KCNN2, ENC1, CARMIL1, GRIA2, GAL, CTPS1, NKX3-1, NDP, GPX3, ITM2A, INSM1, TXLNA, GAP43, MARS1, FEZ1, DNM1L,
PON3, MRPS12, LYN, COCH, FABP7, QPCT, CCDC88A, BTF3P11, CCND2, TMEM267, LCK, TXNIP, RBM34, MAP9, NLGN1, TGFBI, PLAAT1, LBH, UCHL1, CRYM, MAOA, PCSK1, GPR87, PKM, TWF1,
GFAP, ANGPT1, PCDH9, KYNU, S100A11, BRINP3, HDAC9, CP, CACNB2, SCN3A, NDNF, CSGALNACT1, RBPMS, PLCB1, CYP24A1, GPC4, RAD23B, YBX3, HPGD, GZMB, IKBKE, CADM1, TCEAL2, SLC7A5, MOXD1,
DBF4, SGCG, TENT5C, DSE, SGMS1, HBD, TIMM17B, PTGER4, SH3GL2, SRD5A1, MAP7, MSMO1, PIN1, ST18, CORO1C, TFPI2, SYT1, CD1E, GZMH, MYCN, CITED1, TARS1, HPGDS, IRF4, ITPR1,
DNASE2, TXNDC9, FAIM2, FHL1, AP5M1, CUX1, KLRC3, DEPTOR, CACNA1A, GABRA5, DNM3, WASF1, TFB2M, GSPT2, ADGRG2, CD9, LITAF, TPD52L1, COL4A6, IL13RA2, PTN, NUDT11, CD46, SELENOT, PPP1CA,
TFDP2, AHSP, SERINC5, POLE3, ING3, COL11A1, GALNT7, CLDN1, PCSK2, SLC38A1, PSPH, PPM1B, TLE5, RIMS3, POLR2D, SNRPB, BCHE, IFNG, CLTC, KCNMA1, MGAT4A, KIF1A, DENND1B, S100A2, ATF4,
GNA11, KCNJ16, CCL4, LOC283683, ARPP19, NVL, DUSP2, MLXIP, PCGF1, SLC14A1, VAMP8, ITGAE, GNLY, SERPINF1, UTP18, NR0B1, PSCA, HS3ST1, TESC, STAT4, CDH10, ANO3, PRPS1, VLDLR, LGR4,
NPTX2, ELOVL4, SLC1A3, BCL2L1, ORC1, FXYD2, RAB33A, NAP1L2, RPL36AL, XCL1, ERP29, FIS1, MXRA7, NKX2-2, ADAMTS1, RLIG1, APOBEC3G, SSH3, RAB5C, TENM1, PDE4D, CA8, KMO, SDHAF3, PADI3,
CENPU, ADA, PRF1, DHDDS, KANSL2, ELP5, RNF41, PROM1, THAP1, NKX2-1, CCDC86, FOXG1, CDK8, ME1, F3, VSIG4, UAP1, MED21, GCLC, BCR, SPOCK2, AGR2, PYROXD1, ZNF576

Gene set: CCR5
chemokine (C-C motif) receptor 5 (gene/pseudogene). This gene encodes a member of the beta chemokine receptor family, which is predicted to be a seven transmembrane protein similar to G protein-coupled receptors. This protein is expressed by T cells and macrophages, and is known to be an important co-receptor for macrophage-tropic virus, including HIV, to enter host cells. Defective alleles of this gene have been associated with the HIV infection resistance. The ligands of this receptor include monocyte chemoattractant protein 2 (MCP-2), macrophage inflammatory protein 1 alpha (MIP-1 alpha), macrophage inflammatory protein 1 beta (MIP-1 beta) and regulated on activation normal T expressed and secreted protein (RANTES). Expression of this gene was also detected in a promyeloblastic cell line, suggesting that this protein may play a role in granulocyte lineage proliferation and differentiation. This gene is located at the chemokine receptor gene cluster region. Two transcript variants encoding the same protein have been found for this gene. [provided by RefSeq, Jul 2008] (NCBI Entrez Gene Database, 1234)
Link: https://ncbi.nlm.nih.gov/gene/1234
